tetrahydroalstonine-1756
Homo sapiens, Harmonizome dataset CMAP Signatures of Differentially Expressed Genes for Small Molecules

Set type: small molecule perturbation
Association: gene-small molecule associations by differential expression of gene following small molecule perturbation
Measurement: gene expression by microarray

Increased expression (99):
LDAF1, ENTPD6, TMEM186, AGT, E2F4, PADI2, BMP2K, MUL1, ZNF419, MAGED2, DNAJC4, HRAS, ACOT7, DCLRE1C, CCDC88A, LAMC1, CACFD1, MMACHC, IGF2BP3, GIT1, ALDH3B1, SAG, TCP11L1, ETNK1, DIDO1,
RABL6, RRP7A, AIM2, KIF5C, GTF2F1, BCL7B, NUDT4, SEC23A, TPRA1, PADI1, INPP5D, PICALM, ARFRP1, KLHL21, TGFBRAP1, KIF23, CLCN7, HMGB3P1, WEE1, TEX261, ZNF671, TNFRSF21, DGCR8, NPDC1, SRPRA,
NEURL1, PAK1IP1, SCARB2, UGGT1, ACOX3, APOC1, SLC4A1, RFNG, LPCAT4, METTL22, ITGB5, ALDH3A2, CLN6, IFI35, NR4A3, BCL7A, PSG9, HEG1, NELL2, MYL10, PCIF1, PI4KB, FKBP2, HP, SH3PXD2A,
GATAD2A, MAFB, ENOX2, CNTFR, MASP2, LRRK1, TM7SF3, PSMD11, SUGP1, NAA80, GBA1LP, CDC5L, MXD4, MICALL1, SPG7, RRP1, DDX41, CIITA, MADCAM1, ZNF142, PEX10, B4GALT1, ZNF280D, MZF1

Decreased expression (100):
AACS, ABCC4, ABHD3, ACSL4, ADTRP, ALPK1, ANKRD17, APOBR, ATG4A, ATP5MC1, CAPN15, CCDC25, CCDC6, CCNT1, CCS, CD2AP, CD82, CD83, CES1, CFAP74, CHRNB2, CHST11, CHST2, CHST5, COMMD10,
CS, CSRNP2, CTDNEP1, DCTPP1, DERL2, DNAJB14, DNAJB6, DSN1, EDEM2, EMD, F3, FAM53C, FANCC, FBXL14, FILIP1L, FPGS, GPATCH1, GPRC5D, GUSBP3, HMG20A, IKZF5, MAML3, MAP7D1, MBIP, MON1B,
MTMR11, NAA50, NACA4P, NAPG, NAT9, NFE2, NOC2L, NRBP1, NRGN, OR7E156P, PHLPP1, PIN1, PLCD1, PODNL1, PPCDC, PTBP2, QPRT, RAB11FIP1, RETREG3, RNF38, RPAP1, RPL13P5, SCML1, SCPEP1, SFT2D2,
SKA1, SLC10A1, SLC25A28, SLC50A1, SPON2, STARD3, SUV39H1, TBCC, TCTA, TEFM, TFPT, TMEM164, TMEM45A, TOMM22, TOPORS, UBQLN4, UPB1, VPS37B, VPS39, WDR47, XRCC2, ZNF140, ZNF268, ZNF426, ZNF562
